Screen: Increased drug resistance in SNB-19, Etoposide 5.0 µM
Species: Homo sapiens
Database: BioGRID ORCS
Description: KO of the hit gene caused increased resistance to etoposide in glioma cells compared  to a DMSO control
Cells: SNB-19 (Glioblastoma Cell Line)
Setup: Drug Exposure, 14 Days, Etoposide 5.0 µM
Phenotype: response to chemicals
Library: Brunello (human) (CRISPRn, knockout, Cas9)
Format: Pool, positive selection
Genes scored: 979
Analysis: sgRSEA
Study: Awah CU (2020), PMID 32528131

Hits (979):
CARS1, NAE1, RPL17-C18orf32, RPP21, TUBA1B, PSMB3, PMPCB, HSPA5, ALDOA, TRMT5, PTCD3, FAU, RPS4X, PTPMT1, POLR3K, EIF2B3, TM9SF3, MIS18BP1, EIF3H, POLR2L, RPL6, RPL7, ANKRD20A4P, DNAJC17, RNF4,
RPS16, EIF2S1, AARS1, KLRC4-KLRK1, DNTTIP2, PSMD14, RPL35A, PSMB4, UBA3, SNRPE, PET100, GEMIN8, COPA, TUT1, LSM2, ELAC2, TWNK, ACTR3, SNRNP35, SSRP1, G6PD, TAF1C, PES1, GOLGA8K, LSM11,
RPL19, KRR1, HSPA9, USP39, EIF6, PRIM1, CENATAC, TRRAP, GPHRB, RTF1, TBC1D3C, POLE2, SNRPG, AP2S1, LONP1, RPL21, MTG1, EIF3I, DPH3, OXSM, PRMT1, FASTKD4, GNL3L, RPUSD4, ACTR2,
TBC1D3K, RPS11, VRK1, SNRNP25, MED7, BRF1, INTS14, SKA2, NDUFAF8, PSMG3, PSMA5, BUD23, WDR70, NOL10, MRPL15, ANAPC11, STAG1, NDUFB10, PYROXD1, NUP155, COPG1, SNW1, EIF3CL, HNRNPC, XRN1,
SMU1, PHB1, LUC7L3, REXO2, PAFAH1B1, POLR2K, MRPS12, GFM1, RPS3A, DTYMK, TRMT112, TRIM49C, HUS1, SF3B1, ISCU, SPDYE6, MARS2, SRP54, XRCC6, GRPEL1, NDUFB6, YJU2, ATP6V1A, GOLGA6L4, PSMD6,
USP17L5, EIF2B4, COA1, UBA52, EXOSC4, DDX20, NDUFS2, UQCRC1, POLR2F, SMC6, RPS6, GTPBP4, NDUFS3, NOP16, HSPA4, HSPA8, NHP2, TRAPPC11, PFDN2, PRELID3B, RPS28, HAUS6, RPS18, KIF11, CNOT1,
MON2, RPLP0, EP400, PPA2, RPS27A, POT1, RBM19, NOP56, SMC2, SNRPD1, PRPF31, NUF2, PSTK, CRNKL1, PGAM1, IMP4, PPP1R10, 10896, MAT2A, OR52E4, CS, COX14, TPI1, ANKRD20A3P, RPP30,
GPN1, GET3, RPS5, HMGCS1, CHERP, ABCE1, TBC1D3D, DYNC1I2, MRPL44, CDC16, NELFB, RPF2, WDR82, NOL9, TERF2, RPS15A, RBM34, LSM7, DHX35, NUBP2, DDX52, RPP14, HAUS5, EIF2S2, CSNK2B,
COQ7, ISY1, HAUS4, LARS1, BUD31, SPDYE1, NEDD8, DNAJC11, MCM5, ATXN10, SPDYE5, NDUFS5, SLU7, PAK1IP1, USP17L18, LYRM4, SRSF1, FASTKD5, TOP1, TOP2A, CWC15, DDX55, MRPL17, WDR43, HAUS7,
SF3B2, TARP, NSMCE1, ASH2L, ZBTB11, METAP2, CCT7, AURKB, SMC4, PELP1, ATP6V0C, PRMT5, NELFCD, RPL27A, WDR77, RBM39, VPS52, TUBGCP3, TBC1D3B, SASS6, CHTF8, MRPS2, CDC45, GINS4, RNGTT,
DHFR, TOP3A, ARPC4, TYMS, VCP, RRP9, PSMC6, NDUFB3, TIMM9, ATP6V1D, PFDN5, OR4K2, NOPCHAP1, PHF5A, MDM2, HSD17B12, OR4F3, UBL5, UTP20, DDX23, NAPA, WEE1, RFC2, GINS2, NUDT21,
DDX47, RSL24D1, NDUFV1, EARS2, MED6, ACD, PRC1, TBCC, SF3B4, ESS2, ELP5, DKC1, SF1, MRPS18A, MFN2, SS18L2, CDC42, RANGAP1, DCAF13, UBR4, VPS28, SNUPN, ERCC2, NSF, UBA5,
RPL23A, MRPL41, PCBP1, FOXRED1, SFPQ, BTF3, CDC73, STIL, CLTC, THOC3, TSR1, IMP3, RBM25, NAA35, EWSR1, CLP1, POLR2D, MCM7, GOSR2, PMF1-BGLAP, SPC25, RAB40AL, COX4I1, DARS1, RNPC3,
PRPF3, GOLGA6C, RPS7, ZCRB1, NDUFA11, USP7, ABHD17A, FBL, NCBP1, SEC61A1, NOL12, ALYREF, USP17L19, ZRSR2, RUVBL1, TEDC1, OR2T2, NUCB2, POLR2G, PRMT7, NMD3, COPS6, AHR, CCS, RSL1D1,
RAC1, DDX19A, HSPD1, SBDS, ABCB7, STARD7, MED26, PARS2, TMEM242, NOP58, TAF1B, SF3B3, CHD4, CHEK1, TFAM, EFTUD2, POLR1C, PMPCA, SMIM7, LARS2, TELO2, RMND1, RAD1, COG3, CUL3,
GARS1, TIMELESS, HARS2, ELOF1, SACM1L, TTI1, KCTD5, GNL3, PGAM4, PRPF8, PCBP2, ZNF221, CLNS1A, DYNLRB1, MAK16, DR1, RPL37, PDPK1, WASHC1, CSE1L, ILF3, METTL16, HSD17B10, RBBP4, ARPC2,
RSBN1L, ANKRD17, URI1, RPL36, RPN1, DNM1L, RPS24, RPL15, SLC33A1, DDX41, SKP1, FGFR1OP2, AAMP, THOC5, RPS23, UHRF1, DUT, USP37, SMN1, SRSF10, RAD51, APEX2, HEATR1, HNRNPK, RBM48,
UTP23, COX11, TOMM20, SARS2, TMEM240, DDX24, RPL36AL, MRPL21, XRCC1, FAM151A, PUS3, YAE1, NAT10, NDC1, COQ8B, SPOUT1, SNRPD2, BUB3, TBC1D3, NUP58, MRPS16, CHMP4B, RHEB, GTPBP3, NCAPD2,
CWC25, TSFM, TUBGCP5, COQ5, RPS19, SNAPC3, SNRPF, UBA1, PHB2, RPL13, SYS1, MCAT, TAF2, RCL1, STARD4, UBA2, DNA2, DNM2, RPL5, PDCD6IP, RPS10, GATB, LIG4, KARS1, RGPD1,
NPM1, DDX10, CTAGE6, MRPS18C, NUDCD3, COX20, GEMIN4, EMC1, AHCTF1, EIF3C, MBD3L4, ZNF207, BANF1, MCM6, PWP2, AFG2A, POP1, MED4, SUPT5H, KPNB1, DROSHA, GBF1, PSMD7, NFS1, STN1,
CIAO3, ZNG1E, YARS1, PRELID1, NOC4L, XPO5, ACTB, MRPS7, CNEP1R1, CCT3, CRISP3, CENPK, PRPF38A, ATPAF2, DNMT1, GFER, CLSPN, EXOSC9, MFAP1, COA6, IARS2, FERRY3, SAE1, PCID2, SUPV3L1,
SFSWAP, NUBPL, OPA1, UQCR10, PUF60, CEBPZ, ANKRD20A1, ALG1, NPIPB3, NOB1, EIF3E, SEPTIN7, PSMB7, RPP25L, DDX42, DCAF1, PSMG2, FNTA, PGK1, CKS1B, RRM1, FMR1, POTEF, RPL26, RPL7A,
SUZ12, RRM2, NIP7, MT2A, RGPD5, PSMB1, MRPL30, COX6B1, MRPS31, CDK6, NUP188, RPS21, RFC3, UFSP2, STX18, MRPS17, MTRNR2L1, POLR3F, MRPS34, NDUFS1, MCMBP, ARIH1, RPL7L1, TARS1, RPE,
NUP37, MBTPS1, BZW2, ZCCHC9, IPO13, NDUFB7, GLRX3, RPS27, POLR1B, POLRMT, ARMC7, CIP2A, HSF1, ACSL3, NUS1, CENPW, KCMF1, UVRAG, RPS14, PSMD11, GTF3C3, PNPT1, PPP2R2A, GLRX5, NLE1,
NOP10, MMS19, DCTN5, DIMT1, OR8K5, RPSA, THOC2, EIF3A, RCC1, SLC7A6OS, RACK1, H2BC15, CHCHD4, DDX56, GTF2H2C, MBD3L5, RPL35, UTP15, GTF2H3, COPZ1, ITGB5, POU2F1, COQ2, TAF6, PGS1,
XPOT, LYRM7, SON, IFITM3, PRPF38B, ATP5F1A, SHQ1, HIGD2A, NDUFV2, DPH2, GOLGA6L1, HNRNPH1, CHURC1-FNTB, RPUSD3, SART3, MALSU1, INTS1, SRSF11, PTPA, LUC7L2, WDR45B, CDIPT, ECD, SSB, FZR1,
RAN, QRSL1, VPS33A, LSM8, RBAK-RBAKDN, CIAO1, NOP14, NSA2, SEC16A, RUVBL2, RPL31, OTUB1, RABGGTB, EIF4E, RPS13, RBM27, WDR18, CDC40, RTEL1, ATP6V0D1, RBX1, RPL9, SF3A3, SNIP1, SNAPC1,
LTO1, TKT, RPL17, RPL10, UBE2S, TRIAP1, DDX6, EIF1, CTSZ, NEK2, RNF113A, HSCB, GPN2, MECR, CDT1, RPL12, FDXR, UBE2D3, AIRIM, OR5D16, PLK1, RAD51C, DHX36, SPDYE2, SCGB1C1,
RIOK1, WDR75, NUP160, CDAN1, INTS9, FERMT2, PPWD1, ACBD4, TICRR, PPIAL4F, EMC6, RPA2, CENPM, NARS2, BRD2, MDH2, SNRNP40, COX16, CNOT3, SRP14, INTS4, ANAPC4, TRMT6, MRPL38, MOCS3,
SLC25A46, UTP14A, XPO1, DDB1, SRBD1, PABPC1, U2AF1, CZIB, PSMA3, BUB1B, ATP1A1, ECT2, WDR55, ESPL1, DPM2, VAC14, PCNA, EIF2B2, MBD3L2, JUND, TUBB, RMP64, CENPO, HMGA1, HYOU1,
RBMX, FDX2, ELOC, UTP25, ZNF510, HSD17B4, SEC13, DHX16, ANKRD49, ANAPC2, H3C14, LAS1L, MEPCE, EXOC1, MED8, LYPD1, TAF7, COPS8, CPSF4, CDK7, SPC24, EIF2B5, ISCA1, UBB, ATP13A1,
TNPO1, FIP1L1, FABP6, CCDC137, HSPE1, WDR36, TCP1, GLMN, ZRANB2, PSMB2, COPS3, EIF5A2, TINF2, ELP1, NME6, TUBGCP4, PRPF39, TSLIG1, TBC1D3H, TARDBP, YME1L1, GOLGA8O, VARS1, NAA15, GH1,
MCM3, BPNT1, POLR1A, PSMB5, CCDC160, TSR2, EIF3D, HNRNPA1, MTF1, ZNF586, GPHRA, NDUFA2, NDUFA1, SOD1, SPDYE2B, MRPL13, CPSF2, RPL30, CYC1, CTC1, GOLGA6L9, MED18, RPS20, BRIX1, SERGEF,
NCAPG, RPL32, DOP1B, WDR89, TFIP11, ACO2, TIMM13, SIN3A, ATP5F1D, RPS8, GTF2E2, PPP1R8, IGSF11, CEP135, SNF8, ABHD11, LSM6, CDK1, GTF2H4, LRRC37A, UBE2V1, IQUB, NCAPG2, TEFM, PPIAL4E,
OR4F17, FAM157A, TMED10, ADRM1, SLC25A1, KANSL3, PKMYT1, RPL8, DHPS, INTS10, SLC29A1, USP17L26, EIF5, CKAP5, CCDC134, PDE8B, RASA4, MRPL18, CDC14B, SLC25A19, HUWE1, GSK3B, POTEM, MRPS22, ATP6V0E1,
MIS18A, POM121C, MAD2L1BP, PRIM2, ZBTB35, HYPK, NUP205, NXF1, NR2C2AP, POLR3H, ACTR5, NAA10, XRCC5, UPF2, MARS1, CFLAR, MRPS30, KBTBD3, EPRS1, MRPS25, ATP5PD, ARGLU1, ELP3, RNF31, SLC31A1,
RPS19BP1, CTDSPL2, KRTAP9-4, ARID4B, GRB2, ATP5F1E, ABCF1, ZNG1C, PPIE, RNPS1, PRPF40A, SGO2, UXT, PGD, SETDB1, RPS26, CTDNEP1, CHMP7, XAB2, STIP1, SCAP, CERS1, SPRR2A, PIK3C3, PANK3,
MYBBP1A, VPS11, PTGES3, CAMLG, PPP2R1A, MTG2, MCL1, OR4F4, ZCCHC7, EIF2B1, SNAPC2, FUS, MC1R, GTF3C5, ZMAT2, NSL1, ISG20L2, CDC7, PSMC1, KDM1A, NUP35, USP17L27, SKA3, ANGPTL5, COX17,
ATAD1, U2SURP, NAA50, ZNF839, RPL24, RRP15, CTU1, SEC63, TRIM49D2, SRRM1, CYCS, COG4, HINFP, UBE2M, NUBP1, PSMD1, PSMD13, SEC61G, ATP6V0B, POLG, HIRA, YTHDF2, TPX2, RPL10A, RIF1,
TMEM70, KRT18, FUBP1, USP17L22
